ZNF37BP-ASO_G0234420_01-DEGs
Homo sapiens, Enrichr library FANTOM6 lncRNA KD DEGs

Set type: genes differentially expressed after knockdown, knockout, mutation or overexpression of the named gene
Resource: https://fantom.gsc.riken.jp/6/

Up-regulated or higher (21):
- ANXA3 (annexin A3)
- AP1G2 (adaptor related protein complex 1 subunit gamma 2)
- BAIAP2L1 (BAR/IMD domain containing adaptor protein 2 like 1)
- CDCP1 (CUB domain containing protein 1)
- DBNDD1 (dysbindin domain containing 1)
- EPS8L2 (EPS8 signaling adaptor L2)
- FAM162A (family with sequence similarity 162 member A)
- KCNN2 (potassium calcium-activated channel subfamily N member 2)
- KRT19 (keratin 19)
- MAMDC2 (MAM domain containing 2)
- PATJ (PATJ crumbs cell polarity complex component)
- PICK1 (protein interacting with PRKCA 1)
- PIP4K2C (phosphatidylinositol-5-phosphate 4-kinase type 2 gamma)
- PLEKHN1 (pleckstrin homology domain containing N1)
- RAC2 (Rac family small GTPase 2)
- RASSF7 (Ras association domain family member 7)
- RHBDF2 (rhomboid 5 homolog 2)
- SAMD12 (sterile alpha motif domain containing 12)
- SLC66A1LP (solute carrier family 66 member 1 like, pseudogene)
- TNFRSF6B (TNF receptor superfamily member 6b)
- ZNF33A (zinc finger protein 33A)

Down-regulated or lower (48):
MIR924HG, CADM1, SMARCC1, ZNF875, SNHG33, KNTC1, FUBP3, CSAD, CDC123, SMARCD2, NOMO3, ZNF37A, MTCH2, SLC2A10, TTTY14, NF2, SLC27A4, AHCYL1, RAB40C, CEP104, TBCB, USP9X, UPF3B, NOMO1, LOC102723728,
TTI1, COBLL1, SNF8, ZBTB20, NR2F1-AS1, SPOP, ACOX3, GLI3, USP24, SLC35D2, ZEB1, CCDC92, ZNF37BP, SPAG9, MITF, BPTF, SEC24C, ATRAID, MGMT, PSD3, TNRC6B, SMAP2, CAMTA1
